Gene set: CAMKMT
Species: Homo sapiens
Database: Harmonizome dataset CM4AI KOLF21J CRISPRi Gene Perturbation Atlas
Description: calmodulin-lysine N-methyltransferase. This gene encodes a class I protein methyltransferase that acts in the formation of trimethyllysine in calmodulin. The protein contains a AdoMet-binding motif and may play a role in calcium-dependent signaling. [provided by RefSeq, Sep 2012] (NCBI Entrez Gene Database, 79823)
Set type: gene perturbation
Association: gene-gene perturbation associations by differential expression of gene A following perturbation of gene B
Measurement: gene expression by RNA-seq

Increased expression (249):
TSPAN16, COL20A1, OTOP2, CTAGE9, ZNF534, RBM44, CYP2J2, C1QTNF2, SLC52A1, CDH10, OR2A12, TEX11, NXPH3, ARHGEF15, TSPAN19, CIMAP1D, ZNF593OS, C22orf31, RPL3L, P2RY6, TMC3, MS4A6E, DDTL, VXN, NTRK2,
SIGLECL1, CDX1, PAX5, CARD18, SRL, PCDHA6, ASB15, RAET1E, FGF21, SIX6, FAM90A26, ENPP6, PDE6C, INHBB, HEATR9, SSTR3, TNFSF10, GYPB, ADAD1, SLC39A4, FAM221B, UBE2U, POSTN, OR1L6, LCN12,
GABRA6, OPRL1, ARHGAP36, MAGEA2, MUC1, ZFP57, PRSS41, CELA3A, TMEM151A, TOMM20L, DSG3, PAX6, PAX4, ZPBP2, SPMIP11, AVPR1A, ALX4, SPRR2A, FOXN4, PDC, OR6F1, SLC1A7, LMNTD1, CYLC1, SAG,
FYB1, CCN5, SYSRN, C17orf113, SPAAR, CIBAR2, CCDC197, H2BC3, SPACDR, FAM90A11, JAML, PLAAT2, GC, TSPAN8, ABO, TLR5, NHLRC4, DMBX1, CCR7, IL31RA, ERI3, COXFA4L3, CLEC3A, TUBA3D, RHOXF2,
MYH13, PDE1B, GATA4, PCDHGC5, ROPN1, TMEM119, C9, ATP2B3, TCF23, KCNT1, KLRF1, RUNX3, OASL, CX3CR1, CHAD, OTC, BTNL2, CYP1A2, SPO11, KCNF1, CBX8, GABRR2, APBB1IP, MUCL1, HCRT,
CSTA, HHIPL2, FITM1, CMPK2, PLGLB2, TBC1D28, KRT17, ALAS2, EBF3, KCNK3, P2RY13, MUC17, PGR, DCT, PHGR1, SERPINB5, PCDHAC2, CCNA1, LRRN4, SLC36A2, VMO1, PRH2, SYNGR4, KLK3, TTR,
SAMD5, PTPN20, MESP1, RIPPLY2, NT5DC4, FCRLB, XIRP2, CH25H, FXYD4, CSNK2A3, CRYAA, ICAM4, KCNU1, NLRP5, HES2, OR6J1, ASCL3, WFDC11, C5orf46, G6PC2, SLIT2, WDR87, PRSS22, MMP28, RFX6,
DUOXA1, OR5V1, MISP, NAT16, NLRP3, LPO, PSMA8, CYP2C18, ZEB1, ZNF177, RSPH10B2, NCAN, ATP6V1E1, ZNF597, GRAPL, PRMT3, SCT, SCOC, CCNJ, CTNNB1, OPA3, PPP5C, ETV7, SMKR1, TIAL1,
PDE1A, HECW2, TBC1D4, LPAR1, MRPS18B, MST1R, RCN3, RFFL, PKHD1, ALPK2, AKR7A3, NOTCH2NLB, RBM10, GRHL2, RAP1GDS1, INHBA, MAP2K5-DT, PRRX2, SPG21, SEMA6B, C20orf203, LCN15, SRR, JAM2, PIEZO2,
CHAC2, FBXL17, ASPN, ZNF146, DMC1, PSMG1, ZYX, BICD2, IRF1, PRKG2, CDC42EP3, FREM1, CYP27C1, PLEKHG1, MLST8, RETREG3, METTL22, BBS2, ACTC1, PDZRN3, ZSCAN10, TMEM240, NAT9, ZNF75D

Decreased expression (104):
IGF1, ZNF547, PRB3, ZNF324, PTGER2, C11orf96, TSPAN1, DYDC1, BAIAP3, GABRD, ZMYND10, CD177, LIX1, POTEJ, BBS5, RAI2, TNFRSF18, KRTAP13-4, CCDC17, HCRTR2, ZNF285, SYCP3, IRX4, C1QTNF9, EFCAB12,
ARMC12, XKRX, LAMB4, CD52, TENT5D, MARCHF9, GTPBP6, TMPO, ZNF572, CAMKMT, STAU2, VPS13B, FNDC5, HDAC10, COL13A1, LARP1B, TMEM117, POLR3B, CD72, FBXO43, PLAUR, JUP, GPC2, LOC124902436, MRI1,
UPF2, SSH3, SGSM2, MPDZ, ARHGAP10, SPAG16, RELCH, NDUFA1, LINS1, RBPMS2, FAM178B, TMEM204, ATIC, PGLYRP1, MYH2, ADGRD2, NME6, RPRM, KLHL8, RUNDC3A, EZR, C3orf38, RMND5A, MARK4, PERP,
MALL, CTBP1, TNFAIP3, CPEB2, ABRAXAS2, RCSD1, TIMM44, SCAMP2, LRATD1, ABCB4, LRFN5, L1CAM, DUSP2, TTC12, PRPF18, SERPINI2, RFX1, ZNG1A, IQSEC1, RANBP9, CACNB4, GCFC2, MFAP2, VAV2, TLE2,
COMMD8, HLA-B, PNMA6A, GALNT8
